Set: NNC 26-9100
Species: Homo sapiens
Database: Enrichr library Proteomics Drug Atlas 2023
Set type: proteins whose abundance changes after treatment with a compound
Resource: https://www.nature.com/articles/s41587-022-01539-0

Up-regulated or higher (145):
LGALSL ALG6 SKA3 EPS15L1 TXN RNF220 PTDSS1 UBE2C PRKCG PHPT1 ANKRD40 IKBKG RPS29 NQO2 PCGF6 CSTF2T CHP1 STMN2 CNBP ELP5 MT1X ZNHIT3 DNLZ PDCD6 ZPR1
STMN1 BIRC5 NUCKS1 LYPLA2 ACY1 RBCK1 DDT PDCD5 JPT1 PRKCSH TBC1D13 MARCKSL1 DCP1A LASP1 LZIC SLC7A2 TNFRSF12A CALM2 ALMS1 TACC3 CEPT1 NUTF2 CRTC3 TPM4 ISCA2
CCS TIPIN UBE2A CALB2 RERE MT1E GALNS HPCAL4 TRAM1 NAAA EMC10 ZBTB2 NAXE SEMG2 MAGEA2 NDUFS6 RPA3 VSNL1 COL14A1 GINS3 RNF13 PPP1R2B HSPB1 SOD1 UROS
CHURC1 NAA38 RTRAF S100A14 MT2A RTN1 MID1IP1 PPP1R35 ATG3 PXN SELENOF PNPO TXNDC15 MYO3A EIF1AD CYP24A1 RNF14 COA7 MDP1 HEBP2 NDUFS8 NUP62 SP100 TNKS LIMD1
ZWINT SEPHS1 TBC1D10B SIRT3 MAZ COX5B MSH5 RABIF SPATA2 TFG BAG3 LGALS1 TRMT112 TXNL4B RPLP2 PER2 MARCHF7 PSAP SF3B4 RNF126 ADGRE2 SLC5A6 RNASE4 RNF138 REPIN1
ADI1 UBE2N NDUFV2 CYB5B MED4 TXN2 ACTBL2 ATF2 DESI2 TIMCC FASTK COMMD6 PPP1R14B PGLS BLOC1S3 USP19 PIP UBE2G1 CRELD2 RXRG

Down-regulated or lower (141):
- ABI1 (abl interactor 1)
- ABLIM3 (actin binding LIM protein family member 3)
- ACVR2A (activin A receptor type 2A)
- AGPAT5 (1-acylglycerol-3-phosphate O-acyltransferase 5)
- ALDH1A1 (aldehyde dehydrogenase 1 family member A1)
- ALDOA (aldolase, fructose-bisphosphate A)
- ANGPTL4 (angiopoietin like 4)
- ANKRD54 (ankyrin repeat domain 54)
- ANP32A (acidic nuclear phosphoprotein 32 family member A)
- ANTXR1 (ANTXR cell adhesion molecule 1)
- APOB (apolipoprotein B)
- AREG (amphiregulin)
- ARHGEF35 (Rho guanine nucleotide exchange factor 35)
- BAK1 (BCL2 antagonist/killer 1)
- BDH1 (3-hydroxybutyrate dehydrogenase 1)
- BLOC1S4 (biogenesis of lysosomal organelles complex 1 subunit 4)
- BOK (BCL2 family apoptosis regulator BOK)
- CCAR2 (cell cycle and apoptosis regulator 2)
- CCDC110 (coiled-coil domain containing 110)
- CCNG1 (cyclin G1)
- CD151 (CD151 molecule (Raph blood group))
- CD63 (CD63 molecule)
- CDPF1 (cysteine rich DPF motif domain containing 1)
- COL2A1 (collagen type II alpha 1 chain)
- CRYM (crystallin mu)
- CTBP2 (C-terminal binding protein 2)
- CTSV (cathepsin V)
- CYCS (cytochrome c, somatic)
- DENND3 (DENN domain containing 3)
- DEPTOR (DEP domain containing MTOR interacting protein)
- DHFR (dihydrofolate reductase)
- DHRS1 (dehydrogenase/reductase 1)
- DHRSX (dehydrogenase/reductase X-linked)
- DLG2 (discs large MAGUK scaffold protein 2)
- DXO (decapping exoribonuclease)
- DYNC2LI1 (dynein cytoplasmic 2 light intermediate chain 1)
- DYNLT3 (dynein light chain Tctex-type 3)
- EEF1A1 (eukaryotic translation elongation factor 1 alpha 1)
- EGFL7 (EGF like domain multiple 7)
- EREG (epiregulin)
- ERG28 (ergosterol biosynthesis 28 homolog)
- F13A1 (coagulation factor XIII A chain)
- F2 (coagulation factor II, thrombin)
- FAS (Fas cell surface death receptor)
- FBXL19 (F-box and leucine rich repeat protein 19)
- FBXL6 (F-box and leucine rich repeat protein 6)
- FGA (fibrinogen alpha chain)
- FOXM1 (forkhead box M1)
- FTH1 (ferritin heavy chain 1)
- GMPR (guanosine monophosphate reductase)
- GMPR2 (guanosine monophosphate reductase 2)
- GNB1 (G protein subunit beta 1)
- GNPTG (N-acetylglucosamine-1-phosphate transferase subunit gamma)
- HELB (DNA helicase B)
- HOXA7 (homeobox A7)
- HSD11B2 (hydroxysteroid 11-beta dehydrogenase 2)
- HSPA2 (heat shock protein family A (Hsp70) member 2)
- HSPA8 (heat shock protein family A (Hsp70) member 8)
- IFT74 (intraflagellar transport 74)
- IGFN1 (immunoglobulin like and fibronectin type III domain containing 1)
- IRF3 (interferon regulatory factor 3)
- ITGB3BP (integrin subunit beta 3 binding protein)
- ITM2B (integral membrane protein 2B)
- JARID2 (jumonji and AT-rich interaction domain containing 2)
- JOSD1 (Josephin domain containing 1)
- KLHL18 (kelch like family member 18)
- LAPTM4A (lysosomal protein transmembrane 4 alpha)
- LRP10 (LDL receptor related protein 10)
- LRRC28 (leucine rich repeat containing 28)
- LTBR (lymphotoxin beta receptor)
- MACROD1 (mono-ADP ribosylhydrolase 1)
- METAP1 (methionyl aminopeptidase 1)
- MIEF2 (mitochondrial elongation factor 2)
- MPZL2 (myelin protein zero like 2)
- NDFIP1 (Nedd4 family interacting protein 1)
- NEDD8 (NEDD8 ubiquitin like modifier)
- NFIA (nuclear factor I A)
- NMRAL1 (NmrA like redox sensor 1)
- NOMO1 (NODAL modulator 1)
- PAK5 (p21 (RAC1) activated kinase 5)
- PDE2A (phosphodiesterase 2A)
- PGK2 (phosphoglycerate kinase 2)
- PHF13 (PHD finger protein 13)
- PLBD2 (phospholipase B domain containing 2)
- PLEKHF1 (pleckstrin homology and FYVE domain containing 1)
- PPIA (peptidylprolyl isomerase A)
- PRXL2A (peroxiredoxin like 2A)
- PRXL2C (peroxiredoxin like 2C)
- PTMA (prothymosin alpha)
- PTPRU (protein tyrosine phosphatase receptor type U)
- RAB20 (RAB20, member RAS oncogene family)
- RAP1B (RAP1B, member of RAS oncogene family)
- RAP2C (RAP2C, member of RAS oncogene family)
- RASSF8 (Ras association domain family member 8)
- RBP7 (retinol binding protein 7)
- RHOC (ras homolog family member C)
- RPS27A (ribosomal protein S27a)
- RTN2 (reticulon 2)
- S100A11 (S100 calcium binding protein A11)
- SDC1 (syndecan 1)
- SDC4 (syndecan 4)
- SELENOK (selenoprotein K)
- SET (SET nuclear proto-oncogene)
- SGCE (sarcoglycan epsilon)
- SLC17A5 (solute carrier family 17 member 5)
- SLC25A52 (solute carrier family 25 member 52)
- SNRPF (small nuclear ribonucleoprotein polypeptide F)
- SOCS2 (suppressor of cytokine signaling 2)
- SP140 (SP140 nuclear body protein)
- SPINT2 (serine peptidase inhibitor, Kunitz type 2)
- SRP19 (signal recognition particle 19)
- SRSF3 (serine and arginine rich splicing factor 3)
- SUMO2 (small ubiquitin like modifier 2)
- TECR (trans-2,3-enoyl-CoA reductase)
- TFAP2C (transcription factor AP-2 gamma)
- TGDS (TDP-glucose 4,6-dehydratase)
- THSD4 (thrombospondin type 1 domain containing 4)
- TIMM13 (translocase of inner mitochondrial membrane 13)
- TIMP3 (TIMP metallopeptidase inhibitor 3)
- TK2 (thymidine kinase 2)
- TLE3 (TLE family member 3, transcriptional corepressor)
- TMED3 (transmembrane p24 trafficking protein 3)
- TMEM59 (transmembrane protein 59)
- TMT1B (thiol methyltransferase 1B)
- TNFRSF10D (TNF receptor superfamily member 10d)
- TPST2 (tyrosylprotein sulfotransferase 2)
- TRPM7 (transient receptor potential cation channel subfamily M member 7)
- TSPAN3 (tetraspanin 3)
- TSPAN6 (tetraspanin 6)
- UBE2Z (ubiquitin conjugating enzyme E2 Z)
- UCK1 (uridine-cytidine kinase 1)
- VWA3B (von Willebrand factor A domain containing 3B)
- YBX3 (Y-box binding protein 3)
- ZCCHC10 (zinc finger CCHC-type containing 10)
- ZDHHC23 (zDHHC palmitoyltransferase 23)
- ZNF12 (zinc finger protein 12)
- ZNF317 (zinc finger protein 317)
- ZNF428 (zinc finger protein 428)
- ZNF655 (zinc finger protein 655)
- ZNF675 (zinc finger protein 675)
- ZNRF1 (zinc and ring finger 1)
